Organism: Homo sapiens
Source: Enrichr library RNAseq Automatic GEO Signatures Human
Set type: genes differentially expressed between conditions of a GEO RNA-seq study

Up-regulated or higher (250):
ABCA7, ABCA9, ABCC10, ABCC9, ABI3BP, ABTB2, AC008522.1, ADAM32, ADAMTS16, ADAMTS9, AGRN, AHNAK2, AKR1C1, AMPD3, ANGPTL4, ANPEP, AOPEP, AP000769.1, ASTN2, ATP2B4, ATP6V0A1, ATP9B, BCL9L, BMS1P1, BTBD19,
C12orf76, C3, C3orf52, CABP7, CARD9, CBLB, CCDC122, CCDC144A, CCDC144BP, CCDC17, CCDC57, CEACAMP10, CEP295NL, CEP95, CFLAR, CICP14, CITED2, CLDN1, COL1A1, COL6A1, CPA4, CPLANE1, CRMP1, CSF3, CSMD3,
CSPG4, CXCL1, CXCL3, CXCL8, DAB2, DMPK, DNAH1, DNAH5, DNASE1, DNER, DNHD1, EFHC1, EGR1, EID3, ELOA3P, EME2, EP400P1, EVC, F3, FAM157A, FAM193A, FAM197Y2, FASLG, FER1L4, FGF13,
FLNC, FLRT2, FN1, FRK, FSIP2, FTH1, GAA, GALNS, GDA, GOLGA8A, GOLGA8B, GPR132, GPR135, GSAP, GSDMB, HAS2, HECTD4, HELZ2, HERC2P9, HLA-DQA1, HMOX1, HSPA1A, HSPG2, ICAM1, IGFN1,
IL1B, IL6, INTU, KDM5B, KIAA1217, KIFC2, KLRD1, KMT2B, KMT2D, KRT34, KRTAP2-3, L1CAM, LAMA5, LENG8, LOX, LRP1, LTBP2, MAMDC4, MAP1A, MAP1LC3B, MAPK8IP3, MARK2P8, MEGF11, MEGF8, MFAP5,
MFGE8, MICAL3, MLXIP, MMP3, MOK, MPV17L, MRNIP, MROH1, MT-CO2, MT-ND3, MTRNR2L12, MTRNR2L8, MUC6, NABP1, NAIP, NBPF19, NCOR2, NEK10, NFKBIZ, NOTCH1, NOTCH2NLA, NPIPB3, NPIPB4, NPIPB5, NRBP2,
NRCAM, PACS2, PCSK7, PGGHG, PGM5P2, PIEZO1, PILRB, PLA2G4C, PLAT, PLEC, PLEKHG5, PLEKHM1P1, PLXNA3, PLXNB3, PNPLA6, POLR2J3, PRR12, PSG1, PSG11, PSG3, PSG4, PSG5, PSG6, PSG7, PSG9,
PTPN23, PXDN, RBPMS, RGMB, RIPOR1, RIPOR3, RP11-124L9.2, RP11-206L10.2, RP11-216M21.1, RP11-2C24.9, RP11-443P15.2, RP11-452D2.2, RP11-488L18.4, RP11-574K11.31, RP11-822E23.6, RP11-848G14.5, RP13-1032I1.10, RP13-582O9.6, RRBP1, RSRP1, SEC16A, SERPINB2, SFI1, SHANK2, SHOC1,
SIDT2, SLC22A15, SLC7A11, SLC9A1, SLC9A3, SLC9C1, SLFNL1, SLX1B, SMG1P1, SMG1P5, SOD2, SPEF2, SPON1, SPP1, SPPL2B, SRRM2, SYNE1, SZT2, TAPBP, TAS1R3, TBC1D3L, TM4SF19, TM4SF19-DYNLT2B, TMEM132B, TMEM212,
TMEM44, TMEM45A, TMEM63A, TMEM80, TNFAIP3, TNFRSF25, TNIK, TP53INP1, TRIM52, TRIM66, TRIM73, TRPM4, TRPV1, TSPAN10, ULK1, UNC80, USP32P1, WSB1, XAF1, ZDHHC11, ZNF26, ZNF432, ZNF442, ZNF841, ZSCAN30

Down-regulated or lower (250):
ARL6IP1, CEP55, CCNB1, FANCD2, AURKB, ARHGAP11A, H4C11, TMPO, RRM1, PRSS23, PTMA, DCTPP1, TMEM123, H2AC12, CKS2, KIF2C, RPL15, H1-3, H2BC12, DEPDC1, H2AZ1, RANBP1, H2AC14, TGM2, NUSAP1,
FEN1, MZT1, H2AC18, CCNA2, DLGAP5, SMC2, H4C8, H3C12, NEK2, H2BC15, UBR7, MECOM, SAPCD2, NCAPH, NCAPG, CDCA2, TRIP13, TTK, NUCKS1, PRIM1, HNRNPF, RP11-673C5.1, H3C3, DTL, H3C15,
CKS1B, BORA, C19orf48P, SCD, ACAT2, STMN3, H4C1, RCC1, USP1, RP1-34B20.21, SKP2, H2BC26, IFFO2, KIF23, IMPDH2, SKA2, ARHGAP19, RAD51AP1, H3C14, EHD4, POLD3, GAS2L3, H1-5, CCNB2, PRPS2,
KIF22, H3C8, H3C1, H3C11, CDC20, H4C13, H2AC13, DNAJC9, H2AC8, AURKA, HJURP, ESCO2, PLAC8, PRC1, SFRP1, RPL13A, H1-1, SOCS2, MCMBP, H2BC14, HMGB1, ZBTB2, H3C4, TPX2, H2AC6,
H1-4, H2BC9, LMNB1, H2AC4, PRMT1, H4C3, KIF15, CDH5, BUB1B, GPSM2, LRRC20, H3C10, SSRP1, H2AC7, PLK4, TMEM97, H4C4, HMGB2, PTTG1, H2BC11, AKAP12, ALYREF, SNRPB, H2AC21, H2AC20,
ZNF22, DKC1, RACGAP1, TUBB, HMGB3, FDFT1, GINS1, H4C14, PARP1, PARPBP, TUBB4B, DTYMK, H2BC18, H2AC16, RPSA, KIF20A, H2AC15, RAN, ASF1B, ZNF367, TMEM71, H2AC11, NDC1, RRM2, CKAP2,
ANP32E, SLC43A3, H2BC5, H4C2, MCM3, PCNA, TOP2A, DDIAS, H2BC3, H2BC12L, NDC80, NUDT21, CTNNAL1, MCM4, LMNB2, ANLN, TTLL12, H3C2, LDHB, ECT2, BUB1, FBXO5, KIFC1, CDKN3, MAD2L1,
ETV4, HDGF, ORC1, CSE1L, KIF11, SLX1A, H2BC10, UBE2C, H1-0, H2BC17, CDK1, BIRC5, RPL18A, PRKACB, H4C16, ASPM, CNBP, SLC25A5, MCM7, H2BC7, H2BC4, SPAG5, ARL4C, H3C13, ECSCR,
MCM2, MCM10, DEK, LBR, H3C7, PA2G4, HMGA1, CENPA, DEPDC1B, ALCAM, CDK4, PM20D2, SPC24, H2BC8, SHCBP1, RP5-1022E24.6, STRA13, KPNA2, GMNN, NCAPD2, SFN, H2AC17, CYC1, DHCR24, CAVIN2,
CDC25A, CDCA5, PHF19, EIF4EBP1, H2BC13, SNRNP40, CAV1, STMN1, FBL, SACK1D, CENPF, H4C5, VRK1, RPS29, PBK, PRR11, FGF1, TK1, GSTP1, RFC3, POLR1F, NUF2, H1-2, TUBA1B, H2BC21

Set: Cd95L Si Shrnas Kill GSE87817 1
Study: GSE87817
